Organism: Mus musculus
Source: Enrichr library SysMyo Muscle Gene Sets
Set type: genes differentially expressed in disease samples or models against controls
Resource: http://sys-myo.rhcloud.com/

Up-regulated or higher (97):
- Bgn (biglycan)
- Lrrn1 (leucine rich repeat protein 1, neuronal)
- Peg3 (paternally expressed 3)
- Grb10 (growth factor receptor bound protein 10)
- H2-Aa (histocompatibility 2, class II antigen A, alpha)
- Mpeg1 (macrophage expressed gene 1)
- Anxa2 (annexin A2)
- Mdfi (MyoD family inhibitor)
- Trp53bp1 (transformation related protein 53 binding protein 1)
- Cd68 (CD68 antigen)
- Lum (lumican)
- Adam8 (a disintegrin and metallopeptidase domain 8)
- Sox11 (SRY (sex determining region Y)-box 11)
- Igf2 (insulin-like growth factor 2)
- Tnni1 (troponin I, skeletal, slow 1)
- Tnc (tenascin C)
- Ctsk (cathepsin K)
- C3ar1 (complement component 3a receptor 1)
- Plaur (plasminogen activator, urokinase receptor)
- Ccn4 (cellular communication network factor 4)
- Tnnt2 (troponin T2, cardiac)
- Tle3 (transducin-like enhancer of split 3)
- Prc1 (protein regulator of cytokinesis 1)
- Maged2 (MAGE family member D2)
- Cd44 (CD44 antigen)
- Dnajb5 (DnaJ heat shock protein family (Hsp40) member B5)
- Mest (mesoderm specific transcript)
- Tubb6 (tubulin, beta 6 class V)
- Tmsb10 (thymosin beta 10)
- Myod1 (myogenic differentiation 1)
- Cdk1 (cyclin dependent kinase 1)
- Lpar1 (lysophosphatidic acid receptor 1)
- Actc1 (actin, alpha, cardiac muscle 1)
- Kif22 (kinesin family member 22)
- Cyba (cytochrome b-245, alpha polypeptide)
- Krt13 (keratin 13)
- Lox (lysyl oxidase)
- LGALS3BIRC5
- Lgals1 (lectin, galactose binding, soluble 1)
- Runx1 (runt related transcription factor 1)
- Fap (fibroblast activation protein)
- Mmp12 (matrix metallopeptidase 12)
- Cd53 (CD53 antigen)
- Mybph (myosin binding protein H)
- Myh8 (myosin, heavy polypeptide 8, skeletal muscle, perinatal)
- Lgmn (legumain)
- Plekho1 (pleckstrin homology domain containing O1)
- Tubb2a (tubulin, beta 2A class IIA)
- Col1a2 (collagen, type I, alpha 2)
- S100a4 (S100 calcium binding protein A4)
- Junb (jun B proto-oncogene, AP-1 transcription factor subunit)
- C1qb (complement component 1, q subcomponent, beta polypeptide)
- Col6a3 (collagen, type VI, alpha 3)
- Basp1 (brain abundant, membrane attached signal protein 1)
- Vcan (versican)
- Col3a1 (collagen, type III, alpha 1)
- Tmsb10b (thymosin beta 10b)
- Col5a2 (collagen, type V, alpha 2)
- Myog (myogenin)
- Myl4 (myosin, light polypeptide 4)
- Cyfip2 (cytoplasmic FMR1 interacting protein 2)
- Ccl2 (C-C motif chemokine ligand 2)
- Bex1 (brain expressed X-linked 1)
- Lst1 (leukocyte specific transcript 1)
- Chrna1 (cholinergic receptor nicotinic alpha 1 subunit)
- Slfn2 (schlafen 2)
- Ptprc (protein tyrosine phosphatase receptor type C)
- Npnt (nephronectin)
- Kdelr3 (KDEL (Lys-Asp-Glu-Leu) endoplasmic reticulum protein retention receptor 3)
- Ccl7 (C-C motif chemokine ligand 7)
- Col1a1 (collagen, type I, alpha 1)
- Eln (elastin)
- Capn6 (calpain 6)
- C1qtnf3 (C1q and tumor necrosis factor related protein 3)
- Ccr2 (C-C motif chemokine receptor 2)
- Capg (capping actin protein, gelsolin like)
- Snw1 (SNW domain containing 1)
- Gatm (glycine amidinotransferase (L-arginine:glycine amidinotransferase))
- Lat2 (linker for activation of T cells family, member 2)
- Tyrobp (TYRO protein tyrosine kinase binding protein)
- Evi2a (ecotropic viral integration site 2a)
- B3galt2 (UDP-Gal:betaGlcNAc beta 1,3-galactosyltransferase, polypeptide 2)
- Myh3 (myosin, heavy polypeptide 3, skeletal muscle, embryonic)
- Spp1 (secreted phosphoprotein 1)
- Ankrd1 (ankyrin repeat domain 1)
- Lilrb4b (leukocyte immunoglobulin-like receptor, subfamily B, member 4B)
- Cdkn1c (cyclin dependent kinase inhibitor 1C)
- Ctss (cathepsin S)
- Mt2 (metallothionein 2)
- Mthfd2 (methylenetetrahydrofolate dehydrogenase (NAD+ dependent), methenyltetrahydrofolate cyclohydrolase)
- Lyz2 (lysozyme 2)
- Postn (periostin, osteoblast specific factor)
- Snx12 (sorting nexin 12)
- Cd93 (CD93 antigen)
- Was (Wiskott-Aldrich syndrome)
- Clcn5 (chloride channel, voltage-sensitive 5)
- Rrad (Ras-related associated with diabetes)

Set: MGS169 Murine diaphragm age8wk mdx v ctl PMID 16261416
Study: PMID:16261416
